Silenced gene: EVI5L
Species: Homo sapiens
Database: CM4AI KOLF21J CRISPRi Gene Perturbation Atlas, Harmonizome

Up-regulated genes (252):
AAR2, ACAD10, ACVR2B, ACVRL1, ADAM29, ADAMTS18, ADAMTSL5, AKNAD1, AKR7L, ALMS1, ALS2CL, APOH, ARHGAP45, ARSH, ASCL5, ASZ1, BCL11A, BCL9, BHLHA15, BLNK, BTC, BTK, C13orf42, C19orf18, C19orf38,
C1QTNF1, C2CD2L, C2orf80, C3AR1, CAPN10, CASP4, CATSPERZ, CCDC13, CCDC27, CCR7, CD3D, CDKN2B, CFAP90, CFI, CFP, CLEC19A, CLEC20A, CLRN1, CMTM5, CNNM4, CRK, CTF1, CXCR6, CYP4F12, CYTH1,
CYTH4, DBF4B, DBH, DBX2, DCT, DENND4C, DLG1, DLX5, DNAAF6, DNAJC22, DNASE2B, DNTT, DOK2, DRC1, DUOX2, DUSP16, EBLN2, EDN2, EPB42, EPHB3, ERMN, FABP4, FAM3D, FAM90A26, FAM91A1,
FBXL8, FGF18, FLG2, FMO1, FNDC3A, FOXA1, FPR2, GABRA6, GALNT15, GALNT8, GALP, GCM2, GDPD4, GJA5, GNRHR, GOLGA6L9, GPBAR1, GPD1, GSC2, GTSF1, H3-5, HEXIM2, HGD, HGFAC, HHATL,
HKDC1, HLX, HMX3, HPGDS, HRG, ICOSLG, IGIP, IL16, IL17RA, IL1RN, IQUB, ITIH6, IZUMO4, KAZALD1, KCNJ1, KCNK15, KIF19, KIFC1, KLK4, KLK5, KLLN, LCP2, LCT, LGI1, LILRA4,
LOC112694756, LOXL4, LRCH1, LRRK2, LTK, LY6G6C, LY6S, LYVE1, MAB21L2, MAP3K2, MGA, MIEF2, MOAP1, MORC1, MPPED2, MS4A5, MS4A6E, MUC13, MYEOV, MYO1G, NANOS2, NFE2, NHLRC4, NOG, NPHP1,
NPIPB11, NRSN1, OR2I1, OR51I1, OR52N1, OR52P1, OSTN, OTOL1, PADI1, PARP3, PAX6, PCDH10, PCDHGA3, PCDHGB1, PDK3, PHF21B, PHYHIP, PI16, PITPNA, PKHD1L1, PLA2G12B, PLAAT4, PMCH, POLN, POLR3A,
POTEE, PPFIBP1, PPP2CB, PRELP, PRIM2, PTCH2, PTGIR, PTGS2, PTPRC, RANBP2, RBAK, RBM20, RBPMS, RDH16, RGS22, RNF103, RNF148, ROPN1L, RPS6KB1, SEMA4D, SERINC4, SERPINB3, SFTPB, SFTPC, SHE,
SHISA8, SLC17A3, SLC18B1, SLC23A1, SLC38A3, SLC51B, SLC6A1, SLCO1C1, SLCO4C1, SLX1B, SMC1B, SMLR1, SPAG8, SPATA22, SPDYE8, SRF, SRMS, SRSF11, SSRP1, ST3GAL3, ST6GALNAC2, SUGP2, SULT1B1, SV2B, SYT16,
TBL1X, TBX20, TCF7L1, TEX29, TGFB3, THSD1, THTPA, TMEM238L, TRARG1, TREML1, TSPAN32, TSPAN8, UBE2L5, UGT2B7, UNC45B, VEPH1, VIL1, VWA7, VWA8, WASF3, WDR5B, WNT2, WNT3A, ZC3H11D, ZNF467,
ZNF705D, ZNF98
